Gene set: MG-132
Species: Homo sapiens
Database: Enrichr library LINCS L1000 Chem Pert Consensus Sigs
Set type: genes differentially expressed after treatment with a drug or compound
Resource: https://maayanlab.cloud/sigcom-lincs/#/Download

Up-regulated or higher (246):
ABCF3 ABHD4 ABHD5 ACSL1 AGO2 AHCTF1 AHCYL2 AHSA1 AIM2 AKAP8 ALDH1A2 AMACR ANKRD10 ANKRD11 ANKRD12 AP1G1 ARAP2 ARHGAP44 ARHGEF2 ARID4B ARMCX3 ASNS ATF3 ATP2C1 BAG3
BLMH BMP2 BPGM BRD2 BRD4 BSDC1 BSG BTG3 CASP7 CCNL1 CCT3 CD163 CD55 CDC25A CDKN1A CERS6 CHORDC1 CNOT4 COPS2 CREB3L2 CSNK2A2 CTSH CTSL CXCL13 CXCL8
DCP1A DDIT3 DDIT4 DNAJA1 DNAJB1 DNAJB2 DNAJB4 DNAJB9 DNAJC2 DNAJC3 DNTTIP2 DSE EIF2AK3 EIF3E EIF5 ELL2 ELOVL5 EMC3 EMX2 EPB41L3 EZH2 FAM53C FASTKD5 FOXO1 FOXO3
FRS2 FXR1 GAB2 GABARAPL1 GABPB1 GADD45A GADD45B GADD45G GAL GCH1 GEM GFPT1 GLA GTF3C3 GULP1 HBEGF HECA HERPUD1 HIVEP1 HLA-DQA1 HMGCS1 HMOX1 HPSE HSP90AA1 HSP90AB1
HSP90B1 HSPA1A HSPA4L HSPA5 HSPA6 HSPA8 HSPA9 HSPB1 HSPB8 HSPD1 HSPE1 HSPH1 HYOU1 ID2 IER3 IER5 IFRD1 IGHMBP2 IL11 IL18 IL6R IST1 JMJD6 JUN JUND
KCMF1 KCTD5 KDM3A KIF5B KLHDC10 KLHL18 KLHL21 KLHL24 KRT6A LAMP3 LIMS1 LRRFIP2 LSG1 LTF LYN LYPD3 MAGEB2 MAN2A1 MAP1LC3B MAP7 MBOAT7 ME1 MERTK MICB MKNK2
MKRN1 MMP1 MMP10 MPPED2 MSX1 MT1M MYO10 NAA16 NDRG1 NEU1 NPC1 NPIPA1 NSA2 NSDHL NUCB2 NUP58 NXF1 OGA OLR1 OSER1 P4HA2 PELI1 PHIP PLIN2 POLR1D
PPFIA1 PPM1A PPP1R15A PSAP PSEN1 PSMD12 PSMD2 PSME4 RAD9A RAE1 RANBP2 RGS2 RHOB RLF RND3 RRP12 RSRC2 RUBCN RUBCNL SAT1 SEC16A SEC62 SEC63 SERINC1 SERPINB2
SERPING1 SERPINH1 SETX SFTPA2 SFTPB SFTPC SLC3A2 SLC7A11 SMURF2 SNX11 SOAT1 SPAG9 SPARCL1 SQSTM1 SRRT ST13 ST7 STAM STIP1 STX3 TBC1D15 TBC1D4 TCP1 TEX10 TMEM268
TRIB1 TSC22D2 TSPYL2 TUBB2A TUFT1 TXNL4B TXNRD1 UFD1 UPF2 UQCRH USP16 USP47 WAC YPEL5 YY1AP1 ZC3H15 ZC3HAV1 ZNF394 ZNF468 ZNF473 ZRSR2

Down-regulated or lower (242):
MGMT SCAND1 AKR1C3 DCXR SH3BGRL3 IFI6 C1RL TMEM106B STEAP1 MCTS1 MRPL20 FST RNASEH2A TST FUCA1 TAX1BP3 ZSCAN18 TIMM8B PLAT NEK2 NAT1 PCLO NUCKS1 MXRA7 IGFBP6
CRIP2 S100A4 CFH FGFR3 NDUFB1 IFIT1 CPNE1 CCNF PLXNB2 DNPH1 STMN1 SALL2 ANXA4 ALOX5 GSTM3 HADH TMEM47 MRPL57 DDX60 BIRC5 NRN1 TOP2A MXRA8 LSM6 PRDX4
MYOF CKLF LYPLA1 ADO LXN TRMT5 AKR7A2 FTO CCNA2 MYO5C THYN1 TNC CARHSP1 B4GAT1 EHD3 NDN PYCARD FKBP1B PFKL HMGN4 NSL1 GPX2 DLGAP5 TMEM14A LUM
CCDC92 AP1S2 RUVBL1 PEX11B YKT6 FAM216A DPYD HACD1 CDCA4 BHLHE41 MRTFB ITGB4 ARMCX2 ICMT UBE2C TP53I3 PRSS23 IFITM2 POLE2 COL1A2 HMGCL COA3 AASDHPPT ADIRF LIPA
ZWINT MRPL17 AKR7A3 MMD CAV1 FEZ1 NR2F1 LY6E TP53 MAD2L1 AREG ATRAID HMMR PTTG1 PSMD10 TRIB2 ALDH6A1 RMDN1 PPA2 CXCL14 DHRS1 MANSC1 GSPT2 NUDT1 PLGRKT
DPM3 SLC37A4 TFF1 AHNAK2 MTHFD1 FXYD3 KLHL9 ANPEP NIPSNAP2 HSD17B2 DYNLRB1 CHN2 ATP5IF1 OXLD1 KIF20A IRS1 PXMP2 IGLL1 CYBA MAGED1 CHMP4A PLK1 TYMS MLPH E2F5
CAMKK2 HCFC1R1 CDC25B SPRY1 KIF4A PRAF2 MYBL1 SLC4A4 MIF PCYOX1L ARL3 CRIP1 COMP DAG1 GINS1 MARCKSL1 CDK1 ACTA2 GCHFR FABP4 IMPDH2 DDB2 ELOVL6 CD9 CBR4
AURKB UROS SLC2A10 HMGB3 TIPRL SLC25A15 TNS3 KRCC1 ELF3 ERLIN1 KYNU GALE TSPAN4 KIF11 UCHL1 IARS2 LDOC1 SUCLG2 LY96 AIMP2 MPV17 CDCA3 TM4SF1 NREP CENPF
DMAC2L IGFBP4 ALCAM ARPC1B SORL1 CXCL12 LAGE3 LGALS3BP EGR2 IMP3 NID2 ETFB IFITM1 IGFBP3 SLC35E2B P3H4 ASPM POLD4 PNMA2 LGALS1 STN1 TRIM22 TMEM106C POLR2L NUDCD3
PPIC CCNB2 SCUBE2 LAMC1 THY1 AGA SH3BGRL RPA3 RRAGA CDH1 ADD3 PPP3CA LOXL2 NT5E ID1 NDUFA7 PDE9A
